Gene set: LJP007 HA1E 24H-dinaciclib-0.37
Species: Homo sapiens
Database: Enrichr library LINCS L1000 Chem Pert
Set type: genes differentially expressed after treatment with a drug or compound
Resource: https://clue.io/

Up-regulated or higher (121):
- ABCA1 (ATP binding cassette subfamily A member 1)
- ADD3 (adducin 3)
- ADH1B (alcohol dehydrogenase 1B (class I), beta polypeptide)
- ADIPOQ (adiponectin, C1Q and collagen domain containing)
- AKR1C3 (aldo-keto reductase family 1 member C3)
- ALCAM (activated leukocyte cell adhesion molecule)
- ALDH5A1 (aldehyde dehydrogenase 5 family member A1)
- ANOS1 (anosmin 1)
- AOC3 (amine oxidase copper containing 3)
- APLP2 (amyloid beta precursor like protein 2)
- AQP1 (aquaporin 1 (Colton blood group))
- AREG (amphiregulin)
- ASPN (asporin)
- ATP2B1 (ATPase plasma membrane Ca2+ transporting 1)
- ATRX (ATRX chromatin remodeler)
- BACE2 (beta-secretase 2)
- BTG2 (BTG anti-proliferation factor 2)
- CADM1 (cell adhesion molecule 1)
- CCL8 (C-C motif chemokine ligand 8)
- CES1 (carboxylesterase 1)
- CETN2 (centrin 2)
- CFD (complement factor D)
- CFI (complement factor I)
- CLU (clusterin)
- COL21A1 (collagen type XXI alpha 1 chain)
- COL4A5 (collagen type IV alpha 5 chain)
- COL5A2 (collagen type V alpha 2 chain)
- COLEC12 (collectin subfamily member 12)
- CPD (carboxypeptidase D)
- CREG1 (cellular repressor of E1A stimulated genes 1)
- CRTAP (cartilage associated protein)
- CSTA (cystatin A)
- CTSO (cathepsin O)
- CXCL10 (C-X-C motif chemokine ligand 10)
- CYLD (CYLD lysine 63 deubiquitinase)
- DACH1 (dachshund family transcription factor 1)
- DMBT1 (deleted in malignant brain tumors 1)
- DMTF1 (cyclin D binding myb like transcription factor 1)
- EGFL6 (EGF like domain multiple 6)
- EGR1 (early growth response 1)
- ENPEP (glutamyl aminopeptidase)
- ERBB4 (erb-b2 receptor tyrosine kinase 4)
- ETV1 (ETS variant transcription factor 1)
- FABP4 (fatty acid binding protein 4)
- FBLN1 (fibulin 1)
- FGFR3 (fibroblast growth factor receptor 3)
- FMO2 (flavin containing dimethylaniline monoxygenase 2)
- FOLR1 (folate receptor alpha)
- FOS (Fos proto-oncogene, AP-1 transcription factor subunit)
- FOSB (FosB proto-oncogene, AP-1 transcription factor subunit)
- FOXF1 (forkhead box F1)
- FRY (FRY microtubule binding protein)
- G0S2 (G0/G1 switch 2)
- GATAD1 (GATA zinc finger domain containing 1)
- GDF15 (growth differentiation factor 15)
- GPM6A (glycoprotein M6A)
- GUCY1A1 (guanylate cyclase 1 soluble subunit alpha 1)
- GUSBP3 (GUSB pseudogene 3)
- GZMB (granzyme B)
- H1-2 (H1.2 linker histone, cluster member)
- H2BC5 (H2B clustered histone 5)
- H4C8 (H4 clustered histone 8)
- HGF (hepatocyte growth factor)
- HIP1 (huntingtin interacting protein 1)
- ICMT (isoprenylcysteine carboxyl methyltransferase)
- IER3 (immediate early response 3)
- IFITM1 (interferon induced transmembrane protein 1)
- IFT57 (intraflagellar transport 57)
- IL1R1 (interleukin 1 receptor type 1)
- IL6 (interleukin 6)
- ISYNA1 (inositol-3-phosphate synthase 1)
- KCNJ2 (potassium inwardly rectifying channel subfamily J member 2)
- KRT19 (keratin 19)
- LAMP3 (lysosome associated membrane protein 3)
- LEF1 (lymphoid enhancer binding factor 1)
- LGALS3BP (galectin 3 binding protein)
- LOC100170939
- LPXN (leupaxin)
- LTBP1 (latent transforming growth factor beta binding protein 1)
- MAOA (monoamine oxidase A)
- METRN (meteorin, glial cell differentiation regulator)
- MMP9 (matrix metallopeptidase 9)
- MXI1 (MAX interactor 1, dimerization protein)
- NEBL (nebulette)
- NIBAN1 (niban apoptosis regulator 1)
- NR4A1 (nuclear receptor subfamily 4 group A member 1)
- NR4A2 (nuclear receptor subfamily 4 group A member 2)
- NRP1 (neuropilin 1)
- NTS (neurotensin)
- P4HA1 (prolyl 4-hydroxylase subunit alpha 1)
- PDLIM3 (PDZ and LIM domain 3)
- PLAT (plasminogen activator, tissue type)
- PPARG (peroxisome proliferator activated receptor gamma)
- PRKAR2B (protein kinase cAMP-dependent type II regulatory subunit beta)
- RAB11FIP1 (RAB11 family interacting protein 1)
- RBP1 (retinol binding protein 1)
- RBP4 (retinol binding protein 4)
- RGS5 (regulator of G protein signaling 5)
- RHOBTB3 (Rho related BTB domain containing 3)
- SCPEP1 (serine carboxypeptidase 1)
- SELENBP1 (selenium binding protein 1)
- SERPING1 (serpin family G member 1)
- SLC16A6 (solute carrier family 16 member 6)
- SMA4
- SPARCL1 (SPARC like 1)
- SPON1 (spondin 1)
- STC1 (stanniocalcin 1)
- SVIL (supervillin)
- TMEM158 (transmembrane protein 158)
- TMEM47 (transmembrane protein 47)
- TMSB15A (thymosin beta 15A)
- TNNT1 (troponin T1, slow skeletal type)
- TPSAB1 (tryptase alpha/beta 1)
- TTC3 (tetratricopeptide repeat domain 3)
- TYROBP (transmembrane immune signaling adaptor TYROBP)
- UPK1B (uroplakin 1B)
- XAF1 (XIAP associated factor 1)
- XIST (X inactive specific transcript)
- YME1L1 (YME1 like 1 ATPase)
- ZBTB35 (zinc finger and BTB domain containing 35)
- ZNF331 (zinc finger protein 331)

Down-regulated or lower (82):
- ARFIP2 (ARF interacting protein 2)
- BASP1 (brain abundant membrane attached signal protein 1)
- CCNA2 (cyclin A2)
- CCNB2 (cyclin B2)
- CCT5 (chaperonin containing TCP1 subunit 5)
- CD24 (CD24 molecule)
- CDC20 (cell division cycle 20)
- CDC25B (cell division cycle 25B)
- CDC42EP3 (CDC42 effector protein 3)
- CIT (citron rho-interacting serine/threonine kinase)
- CLTA (clathrin light chain A)
- COL4A2 (collagen type IV alpha 2 chain)
- DCK (deoxycytidine kinase)
- DNAJB1 (DnaJ heat shock protein family (Hsp40) member B1)
- EEF1D (eukaryotic translation elongation factor 1 delta)
- EIF3F (eukaryotic translation initiation factor 3 subunit F)
- FHL2 (four and a half LIM domains 2)
- FOSL1 (FOS like 1, AP-1 transcription factor subunit)
- FSCN1 (fascin actin-bundling protein 1)
- GABRP (gamma-aminobutyric acid type A receptor subunit pi)
- GLS (glutaminase)
- HK1 (hexokinase 1)
- HMGCS1 (3-hydroxy-3-methylglutaryl-CoA synthase 1)
- HOXA10 (homeobox A10)
- HOXB7 (homeobox B7)
- HOXC10 (homeobox C10)
- HSPA8 (heat shock protein family A (Hsp70) member 8)
- IDI1 (isopentenyl-diphosphate delta isomerase 1)
- JMJD6 (jumonji domain containing 6, arginine demethylase and lysine hydroxylase)
- KLK5 (kallikrein related peptidase 5)
- KLK6 (kallikrein related peptidase 6)
- KRT14 (keratin 14)
- KRT6B (keratin 6B)
- KRT7 (keratin 7)
- LDLR (low density lipoprotein receptor)
- MAPKAPK2 (MAPK activated protein kinase 2)
- MARCKS (myristoylated alanine rich protein kinase C substrate)
- MKI67 (marker of proliferation Ki-67)
- NAV2 (neuron navigator 2)
- NEFH (neurofilament heavy chain)
- NFKBIA (NFKB inhibitor alpha)
- NOP56 (NOP56 ribonucleoprotein)
- NRN1 (neuritin 1)
- NUP62 (nucleoporin 62)
- NXN (nucleoredoxin)
- PACSIN3 (protein kinase C and casein kinase substrate in neurons 3)
- PAX8 (paired box 8)
- PCNA (proliferating cell nuclear antigen)
- PEG10 (paternally expressed 10)
- PFKP (phosphofructokinase, platelet)
- PLK1 (polo like kinase 1)
- PLPP3 (phospholipid phosphatase 3)
- POLR1D (RNA polymerase I and III subunit D)
- POU2AF1 (POU class 2 homeobox associating factor 1)
- PSMG1 (proteasome assembly chaperone 1)
- PUF60 (poly(U) binding splicing factor 60)
- RAE1 (ribonucleic acid export 1)
- RAPGEF2 (Rap guanine nucleotide exchange factor 2)
- RFTN1 (raftlin, lipid raft linker 1)
- RNPS1 (RNA binding protein with serine rich domain 1)
- S100A6 (S100 calcium binding protein A6)
- S100A7 (S100 calcium binding protein A7)
- SERPINB2 (serpin family B member 2)
- SLC16A3 (solute carrier family 16 member 3)
- SNRPB (small nuclear ribonucleoprotein polypeptides B and B1)
- SPINK1 (serine peptidase inhibitor Kazal type 1)
- SPOCK1 (SPARC (osteonectin), cwcv and kazal like domains proteoglycan 1)
- STOML2 (stomatin like 2)
- TENT4A (terminal nucleotidyltransferase 4A)
- TFAP2C (transcription factor AP-2 gamma)
- TIMM9 (translocase of inner mitochondrial membrane 9)
- TUBA4A (tubulin alpha 4a)
- TUBB3 (tubulin beta 3 class III)
- TXLNA (taxilin alpha)
- TYMS (thymidylate synthetase)
- UBE2C (ubiquitin conjugating enzyme E2 C)
- USP1 (ubiquitin specific peptidase 1)
- USP22 (ubiquitin specific peptidase 22)
- VPS37B (VPS37B subunit of ESCRT-I)
- WDR45B (WD repeat domain 45B)
- WDR6 (WD repeat domain 6)
- XBP1 (X-box binding protein 1)
